Organism: Homo sapiens
Source: Harmonizome dataset LINCS L1000 CMAP Signatures of Differentially Expressed Genes for Small Molecules
Set type: small molecule perturbation
Association: gene-small molecule associations by differential expression of gene following small molecule perturbation
Measurement: gene expression by L1000 assay

Increased expression (16):
- 1060P11.3
- DIRAS3 (DIRAS family GTPase 3)
- DNAJB9 (DnaJ heat shock protein family (Hsp40) member B9)
- FTH1 (ferritin heavy chain 1)
- GCLM (glutamate-cysteine ligase modifier subunit)
- GPM6B (glycoprotein M6B)
- HERPUD1 (homocysteine inducible ER protein with ubiquitin like domain 1)
- HMOX1 (heme oxygenase 1)
- HP (haptoglobin)
- HSPA1A (heat shock protein family A (Hsp70) member 1A)
- HSPA6 (heat shock protein family A (Hsp70) member 6)
- ID1 (inhibitor of DNA binding 1)
- MPO (myeloperoxidase)
- RPS4Y1 (ribosomal protein S4 Y-linked 1)
- SLC30A1 (solute carrier family 30 member 1)
- SRGN (serglycin)

Decreased expression (13):
DUOX2 CXCL9 IL1B CXCL1 PEG10 ARHGAP29 TFRC CCL19 CCNB2 TM4SF1 NRIP1 TACC2 NFIB

Gene list: BRD-K06765193_(E)-2-(1H-Benzoimidazol-2-yl)-3-(5-nitro-furan-2-yl)-acrylonitrile BRD-K06765193_PC3_6.0_h_10.0_um
